Triclosan_NCI-H1792
Homo sapiens, Harmonizome dataset Tahoe Therapeutics Tahoe 100M Perturbation Atlas

Triclosan perturbation in NCI-H1792 cell line (Tahoe Therapeutics)

Set type: drug perturbation
Association: gene-drug perturbation associations by differential expression of gene following drug perturbation
Measurement: gene expression by RNA-seq

Increased expression (100):
- AKAP12 (A-kinase anchoring protein 12)
- PSD3 (pleckstrin and Sec7 domain containing 3)
- FN1 (fibronectin 1)
- DCBLD2 (discoidin, CUB and LCCL domain containing 2)
- ASPH (aspartate beta-hydroxylase)
- HMGA2 (high mobility group AT-hook 2)
- ABTB2 (ankyrin repeat and BTB domain containing 2)
- SAMD9 (sterile alpha motif domain containing 9)
- MAGI2 (membrane associated guanylate kinase, WW and PDZ domain containing 2)
- NTN4 (netrin 4)
- LHFPL2 (LHFPL tetraspan subfamily member 2)
- ADAMTS14 (ADAM metallopeptidase with thrombospondin type 1 motif 14)
- ABL2 (ABL proto-oncogene 2, non-receptor tyrosine kinase)
- FAM20C (FAM20C golgi associated secretory pathway kinase)
- ITGA2 (integrin subunit alpha 2)
- EXT1 (exostosin glycosyltransferase 1)
- PRELID2 (PRELI domain containing 2)
- ARHGAP5 (Rho GTPase activating protein 5)
- LOX (lysyl oxidase)
- ALCAM (activated leukocyte cell adhesion molecule)
- STAT1 (signal transducer and activator of transcription 1)
- PARP14 (poly(ADP-ribose) polymerase family member 14)
- BNIP3L (BCL2 interacting protein 3 like)
- KCNMA1 (potassium calcium-activated channel subfamily M alpha 1)
- RIMS2 (regulating synaptic membrane exocytosis 2)
- NAV2 (neuron navigator 2)
- ZSWIM6 (zinc finger SWIM-type containing 6)
- GALNT1 (polypeptide N-acetylgalactosaminyltransferase 1)
- GFPT2 (glutamine--fructose-6-phosphate transaminase 2)
- AADAC (arylacetamide deacetylase)
- INTS6 (integrator complex subunit 6)
- SYT1 (synaptotagmin 1)
- HSP90AA1 (heat shock protein 90 alpha family class A member 1)
- ENO1 (enolase 1)
- LOXL2 (lysyl oxidase like 2)
- PPFIBP1 (PPFIB scaffold protein 1)
- SLC12A2 (solute carrier family 12 member 2)
- JUN (Jun proto-oncogene, AP-1 transcription factor subunit)
- CRIM1 (cysteine rich transmembrane BMP regulator 1)
- ERRFI1 (ERBB receptor feedback inhibitor 1)
- BZW1 (basic leucine zipper and W2 domains 1)
- WWOX (WW domain containing oxidoreductase)
- MAST4 (microtubule associated serine/threonine kinase family member 4)
- RASAL2 (RAS protein activator like 2)
- DST (dystonin)
- EIF3A (eukaryotic translation initiation factor 3 subunit A)
- PALM2AKAP2 (PALM2 and AKAP2 fusion)
- MLPH (melanophilin)
- STK38L (serine/threonine kinase 38 like)
- EIF2AK2 (eukaryotic translation initiation factor 2 alpha kinase 2)
- RIGI (RNA sensor RIG-I)
- WWTR1 (WW domain containing transcription regulator 1)
- FLRT2 (fibronectin leucine rich transmembrane protein 2)
- ARHGAP22 (Rho GTPase activating protein 22)
- GLS2 (glutaminase 2)
- ANKRD36 (ankyrin repeat domain 36)
- PEAK1 (pseudopodium enriched atypical kinase 1)
- ANXA2 (annexin A2)
- THBS1 (thrombospondin 1)
- ZNF804A (zinc finger protein 804A)
- IFI44L (interferon induced protein 44 like)
- AHNAK2 (AHNAK nucleoprotein 2)
- PLOD2 (procollagen-lysine,2-oxoglutarate 5-dioxygenase 2)
- PPP1R15A (protein phosphatase 1 regulatory subunit 15A)
- FOS (Fos proto-oncogene, AP-1 transcription factor subunit)
- UTRN (utrophin)
- GPR39 (G protein-coupled receptor 39)
- OGT (O-linked N-acetylglucosamine (GlcNAc) transferase)
- PHF3 (PHD finger protein 3)
- EREG (epiregulin)
- DDX5 (DEAD-box helicase 5)
- SPOCK1 (SPARC (osteonectin), cwcv and kazal like domains proteoglycan 1)
- FBN1 (fibrillin 1)
- ZNF185 (zinc finger protein 185 with LIM domain)
- SLIT2 (slit guidance ligand 2)
- IFIT3 (interferon induced protein with tetratricopeptide repeats 3)
- PLEKHA4 (pleckstrin homology domain containing A4)
- SAMD4A (sterile alpha motif domain containing 4A)
- FNIP2 (folliculin interacting protein 2)
- TPST1 (tyrosylprotein sulfotransferase 1)
- ZC3HAV1 (zinc finger CCCH-type containing, antiviral 1)
- AUTS2 (activator of transcription and developmental regulator AUTS2)
- TMOD1 (tropomodulin 1)
- CCSER1 (coiled-coil serine rich protein 1)
- CD44 (CD44 molecule (IN blood group))
- MACF1 (microtubule actin crosslinking factor 1)
- FAM13A (family with sequence similarity 13 member A)
- MBOAT2 (membrane bound glycerophospholipid O-acyltransferase 2)
- TUT7 (terminal uridylyl transferase 7)
- EFCAB13 (EF-hand calcium binding domain 13)
- BBS9 (Bardet-Biedl syndrome 9)
- ANO6 (anoctamin 6)
- ITSN2 (intersectin 2)
- AFDN (afadin, adherens junction formation factor)
- ANXA1 (annexin A1)
- GAREM1 (GRB2 associated regulator of MAPK1 subtype 1)
- KLF5 (KLF transcription factor 5)
- ANGPTL4 (angiopoietin like 4)
- CORO1C (coronin 1C)
- CAPRIN2 (caprin family member 2)

Decreased expression (100):
TMSB10, GAPDH, VIM, NAMPT, IGFBP3, PDE4D, FNDC3B, CXCL8, FTH1, SDK1, FTL, P4HB, PTPN12, USP34, RICTOR, NRG1, ZMYND8, PTMA, DPYD, RBPJ, CAMK1D, ABCA1, HIF1A, SERPINE1, RPL35A,
SRGAP1, KDM2A, TFPI2, RPLP1, RBMS3, S100A6, TMEM165, CSGALNACT1, BASP1, OSMR, GPC6, PHLDA1, HSP90B1, NRP1, RPS19, SETD5, ETV6, AKAP13, PABPC1, LMAN1, HSPA5, ERO1A, AGAP1, ATG7, RPS21,
COXFA4L3, KYNU, EFNA5, ITCH, FUT8, GOLGA4, SREBF2, MARCKS, VEGFA, WSB1, CDH2, FRMD4A, RPL36, MTSS1, VRK2, RBM39, EIF1, APBB2, PTGS2, RAP1B, RAB1A, CDH13, PCBP2, PID1, NUMB,
EGR1, RERE, STC1, PTK2, NFAT5, MRPS6, SCD, DNAJC1, PDIA3, MINDY2, MEF2A, HMGA1, ARID4B, ZBTB20, CNOT2, WASF2, RPLP2, PAPPA, HMGCS1, TGM2, ZFP36L1, GPRC5A, ASH1L, ADAM28, RPL28
